Organism: Homo sapiens
Source: Enrichr library LINCS L1000 Chem Pert
Set type: genes differentially expressed after treatment with a drug or compound
Resource: https://clue.io/

Up-regulated or higher (166):
ABAT ABCA8 ABCG2 ABHD4 ACKR3 ADD3 ADH1B ADIRF AHR ALDH1A1 ALDH3A2 ANXA4 ANXA9 ARHGEF3 ARL6IP5 ATF3 BEX1 BST2 BTBD3 BTG1 C1R C1RL C1S C3 CAPN1
CCN3 CD200 CD74 CDH19 CDKN1C CELF2 CFB CFD CFH COL21A1 CP CPQ CRYAB CTSA CTSK CXCR4 CYP4B1 DCN DDX60 DECR1 DEPTOR DHCR24 DKK3 EFEMP1 EFNA1
EPHA3 EPHX1 FCGBP FEZ1 GAA GATA6 GJA1 GPM6B GPRC5B GPX3 GSN H2AC6 H2BC5 HLA-DMA HLA-DPA1 HLA-DPB1 HLA-DRA HLA-DRB1 HMGCR HMGN3 HMOX1 HPGD ID4 IFI35 IFI6
IFITM1 IFITM2 IRF9 ISG15 ITM2B JUN KRT23 LIMK2 LMBRD1 LSR LY96 MAF MATN2 MECOM MEF2C MEIS1 METRN MINDY1 MSMO1 MTMR11 MTSS1 MVP NEAT1 NEU1 NLGN4X
NRCAM NSG1 NUPR1 OBSL1 OPTN ORAI3 PAPSS2 PDCD4 PDGFD PHYH PIK3R1 PIR PLEKHB1 PLP1 PPIC PROS1 PRSS23 PRUNE2 PTGS1 PTN PYCARD QPRT RABAC1 RARRES2 RCBTB2
REEP1 RETREG1 SCGB1D2 SCGB2A1 SCPEP1 SCRG1 SELENBP1 SEMA6A SERPINA3 SERPINF1 SH3BGRL SLC26A2 SLC27A6 SLC35E2B SLC67A1 SLC6A8 SMARCD3 SORBS1 SOX2 SPATA20 SPP1 ST6GALNAC2 STAP2 STON1 SULT1A1
SULT1A2 TFPI TIMP4 TM7SF2 TMEM35A TNNC1 TNNT1 TOX TPP1 TRIM2 TRIM22 TSPAN31 TXNIP WIPI1 YPEL5 ZFP36L2

Down-regulated or lower (125):
- AMD1 (adenosylmethionine decarboxylase 1)
- ANP32E (acidic nuclear phosphoprotein 32 family member E)
- ANXA3 (annexin A3)
- AQP3 (aquaporin 3 (Gill blood group))
- ARPP19 (cAMP regulated phosphoprotein 19)
- ATAD2 (ATPase family AAA domain containing 2)
- AURKA (aurora kinase A)
- AURKB (aurora kinase B)
- BAZ1A (bromodomain adjacent to zinc finger domain 1A)
- BIRC5 (baculoviral IAP repeat containing 5)
- BRCA1 (BRCA1 DNA repair associated)
- CCNF (cyclin F)
- CDC25A (cell division cycle 25A)
- CDC45 (cell division cycle 45)
- CDC6 (cell division cycle 6)
- CDCA4 (cell division cycle associated 4)
- CDK1 (cyclin dependent kinase 1)
- CEMIP2 (cell migration inducing hyaluronidase 2)
- CENPE (centromere protein E)
- CENPU (centromere protein U)
- COL4A2 (collagen type IV alpha 2 chain)
- COL6A1 (collagen type VI alpha 1 chain)
- COL6A2 (collagen type VI alpha 2 chain)
- COL6A3 (collagen type VI alpha 3 chain)
- CXCL1 (C-X-C motif chemokine ligand 1)
- DDX21 (DExD-box helicase 21)
- DKC1 (dyskerin pseudouridine synthase 1)
- DKK1 (dickkopf Wnt signaling pathway inhibitor 1)
- DTL (denticleless E3 ubiquitin protein ligase adapter)
- DUSP4 (dual specificity phosphatase 4)
- DUSP6 (dual specificity phosphatase 6)
- EFHD2 (EF-hand domain family member D2)
- EGR1 (early growth response 1)
- EIF4EBP1 (eukaryotic translation initiation factor 4E binding protein 1)
- ENC1 (ectodermal-neural cortex 1)
- EPHA2 (EPH receptor A2)
- ETV5 (ETS variant transcription factor 5)
- EXO1 (exonuclease 1)
- EZH2 (enhancer of zeste 2 polycomb repressive complex 2 subunit)
- FABP5 (fatty acid binding protein 5)
- FEN1 (flap structure-specific endonuclease 1)
- FN1 (fibronectin 1)
- FOSL1 (FOS like 1, AP-1 transcription factor subunit)
- GALNT14 (polypeptide N-acetylgalactosaminyltransferase 14)
- GEM (GTP binding protein overexpressed in skeletal muscle)
- GINS2 (GINS complex subunit 2)
- GPRC5A (G protein-coupled receptor class C group 5 member A)
- GTSE1 (G2 and S-phase expressed 1)
- GUCY1A1 (guanylate cyclase 1 soluble subunit alpha 1)
- HBEGF (heparin binding EGF like growth factor)
- HES1 (hes family bHLH transcription factor 1)
- HJURP (Holliday junction recognition protein)
- HNRNPAB (heterogeneous nuclear ribonucleoprotein A/B)
- HSP90AA1 (heat shock protein 90 alpha family class A member 1)
- HSPD1 (heat shock protein family D (Hsp60) member 1)
- HSPH1 (heat shock protein family H (Hsp110) member 1)
- IER3 (immediate early response 3)
- IGFBP3 (insulin like growth factor binding protein 3)
- INHBA (inhibin subunit beta A)
- ITGB5 (integrin subunit beta 5)
- KIF14 (kinesin family member 14)
- KRT18 (keratin 18)
- LIF (LIF interleukin 6 family cytokine)
- LIG1 (DNA ligase 1)
- LMNB2 (lamin B2)
- LRRFIP1 (LRR binding FLII interacting protein 1)
- MAD2L1 (mitotic arrest deficient 2 like 1)
- MCM10 (minichromosome maintenance 10 replication initiation factor)
- MCM2 (minichromosome maintenance complex component 2)
- MCM3 (minichromosome maintenance complex component 3)
- MCM4 (minichromosome maintenance complex component 4)
- MCM5 (minichromosome maintenance complex component 5)
- MCM6 (minichromosome maintenance complex component 6)
- MCM7 (minichromosome maintenance complex component 7)
- MKI67 (marker of proliferation Ki-67)
- MMP1 (matrix metallopeptidase 1)
- MT2A (metallothionein 2A)
- MTHFD2 (methylenetetrahydrofolate dehydrogenase (NADP+ dependent) 2, methenyltetrahydrofolate cyclohydrolase)
- MYBL1 (MYB proto-oncogene like 1)
- MYBL2 (MYB proto-oncogene like 2)
- NCAPG (non-SMC condensin I complex subunit G)
- NET1 (neuroepithelial cell transforming 1)
- NRGN (neurogranin)
- PA2G4 (proliferation-associated 2G4)
- PAICS (phosphoribosylaminoimidazole carboxylase and phosphoribosylaminoimidazolesuccinocarboxamide synthase)
- PCLAF (PCNA clamp associated factor)
- PFAS (phosphoribosylformylglycinamidine synthase)
- PFKP (phosphofructokinase, platelet)
- PHLDA2 (pleckstrin homology like domain family A member 2)
- PLAUR (plasminogen activator, urokinase receptor)
- PMAIP1 (phorbol-12-myristate-13-acetate-induced protein 1)
- PNP (purine nucleoside phosphorylase)
- PPAT (phosphoribosyl pyrophosphate amidotransferase)
- PRC1 (protein regulator of cytokinesis 1)
- RACGAP1 (Rac GTPase activating protein 1)
- RAD51 (RAD51 recombinase)
- RFC2 (replication factor C subunit 2)
- RRM2 (ribonucleotide reductase regulatory subunit M2)
- S100A9 (S100 calcium binding protein A9)
- SACS (sacsin molecular chaperone)
- SFN (stratifin)
- SHCBP1 (SHC binding and spindle associated 1)
- SLC20A1 (solute carrier family 20 member 1)
- SMC4 (structural maintenance of chromosomes 4)
- SPRY4 (sprouty RTK signaling antagonist 4)
- SRSF7 (serine and arginine rich splicing factor 7)
- STX1A (syntaxin 1A)
- SUV39H1 (SUV39H1 histone lysine methyltransferase)
- TACC3 (transforming acidic coiled-coil containing protein 3)
- TACSTD2 (tumor associated calcium signal transducer 2)
- TARP (TCR gamma alternate reading frame protein)
- TCL1A (TCL1 family AKT coactivator A)
- TMPO (thymopoietin)
- TNC (tenascin C)
- TPM4 (tropomyosin 4)
- TPX2 (TPX2 microtubule nucleation factor)
- TRBC1 (T cell receptor beta constant 1)
- TRIP13 (thyroid hormone receptor interactor 13)
- TSPAN5 (tetraspanin 5)
- TSPAN8 (tetraspanin 8)
- TYMS (thymidylate synthetase)
- UBE2C (ubiquitin conjugating enzyme E2 C)
- UBE2S (ubiquitin conjugating enzyme E2 S)
- UCK2 (uridine-cytidine kinase 2)
- ZWINT (ZW10 interacting kinetochore protein)

Set: LJP005 A375 24H-SB590885-1.11
